HAUS5
Homo sapiens, CM4AI KOLF21J CRISPRi Gene Perturbation Atlas, Harmonizome

Up-regulated genes (306):
ABCC10 ABCC8 ACE ADAM33 ADGRE5 ADGRF3 AGBL2 AIFM2 AJAP1 ALG1 AMDHD2 AMOTL2 ANKRD7 ANO7 APOA1 ARAF ARHGAP45 ARID5A ARMCX5 ARMH1 ARSL ASB6 ASB8 ATP1A3 ATP4A
ATPSCKMT BCKDHA BCL2L11 BCS1L BLZF1 BRPF1 BRPF3 BRSK1 C10orf143 C1orf146 C20orf203 C6orf120 CAB39L CACNA1H CASP8 CCDC9 CD37 CD74 CDC42SE1 CDK16 CDKL2 CEP55 CEP76 CHMP6 CHRNA10
CHRNA7 CHST15 CHSY3 CLCN6 CLSTN2 CLUH CNTN5 COL7A1 COPG1 COX18 CPAMD8 CPQ CRLF1 CXCL17 CXCL3 CYP4V2 DACT1 DAW1 DCLRE1B DEF8 DENND1C DERL3 DEUP1 DFFB DNAH6
DNAJB7 DPEP1 DPPA2 DPY19L2 DYRK1B ECEL1 EEF1AKMT1 ELF3 EME1 EMP1 ENG EOGT EPHA1 EPM2AIP1 ERBB3 ESRRB FAM20C FAM86B1 FANK1 FHOD1 FKRP FLRT3 FOXH1 GCNA GDPD2
GIN1 GNGT2 GPR137 GRAMD1C GUCY1A2 HAPLN1 HEMK2 HLA-DOA HLA-DQB1 HLA-DRA HPCAL1 HSPA2 HYAL3 IFT46 IGSF9 IK IL18BP INPP5D INTS14 ITSN2 JUN JUNB KCNJ13 KCTD14 KICS2
KIF25 KLHL36 KLK8 KREMEN1 KRTDAP L1CAM LAMA2 LENG9 LGALS3 LNP1 LONRF2 LPCAT4 LRRC3B LRRK1 LSM5 MALSU1 MAP1A MAPT MCTP2 MDGA1 MEGF11 MEIS3 METTL17 METTL4 MMACHC
MORN1 MPP1 MPPED1 MRAS MSRB3 MSS51 MTSS2 MUC20 MYD88 MYOCD MYPOP NBPF1 NBPF19 NCAN NDE1 NDST2 NEK5 NFKB1 NFKBIE NIPSNAP3A NMUR1 NPFFR2 NRIP3 NRN1L NSMF
NYAP1 OAF OPN1SW ORAI2 OTUD3 P2RY12 PACSIN1 PCTP PDIK1L PGAM4 PID1 PIGA PIGC PIGV PILRA PIP4K2C PIP5KL1 PITPNM1 PITX3 PLEKHG2 PLOD3 PLPP4 POP5 PPP1R1A PRB3
PRKCD PRRG2 QTGAL RAB23 RAB27A RAB3IL1 RAD51D RASD1 REEP6 RELL2 RFC5 RGS20 RGS7BP RHEBL1 RINL RIPPLY3 RNF10 RNF135 RNPC3 RPTOR RUMY1 SAPCD1 SCN5A SEMA3C SENP5
SERPINF1 SGSM3 SHB SIRT3 SKAP1 SLC16A2 SLC23A1 SLC25A15 SLC26A6 SLC35F4 SLC39A3 SLC5A9 SLC8A3 SLX4 SMG8 SMG9 SMUG1 SP110 SPATA2L SPDYE17 SPON1 SRRM3 SSH1 ST7L STARD5
STOX2 SULT1C4 SUN2 SUSD1 SUSD5 SUSD6 SUV39H1 SYCP2L SYNE4 SYNJ1 SYT11 TAF12 TAF8 TAP2 TBX15 TEKT3 THAP7 THG1L TLCD3A TM4SF18 TMEM116 TMEM200B TOGARAM2 TPCN2 TPPP2
TPRN TPTE2 TRIM34 TRIM58 TSPAN10 TSPOAP1 UBE2Z UNC50 UTP25 VWCE WBP1L WNT2B ZBTB14 ZBTB2 ZBTB42 ZC3H7B ZIC1 ZNF136 ZNF213 ZNF232 ZNF256 ZNF443 ZNF45 ZNF514 ZNF525
ZNF526 ZNF550 ZNF696 ZNF76 ZNF787 ZSCAN1
